# Mouse Direct Spiny Projection Neuron Markers (Blue Genes) PMID30811995

Organism: Homo sapiens
Source: Enrichr library HDSigDB Human 2021
Set type: gene signatures collected for Huntington's disease research
Resource: https://www.hdinhd.org/

Genes (106):
- PTPN7 (protein tyrosine phosphatase non-receptor type 7)
- IFI27L2 (interferon alpha inducible protein 27 like 2)
- PPP1R3E (protein phosphatase 1 regulatory subunit 3E)
- BRF2 (BRF2 general transcription factor IIIB subunit)
- ZC2HC1A (zinc finger C2HC-type containing 1A)
- BTG3 (BTG anti-proliferation factor 3)
- MAP3K7CL (MAP3K7 C-terminal like)
- MTERF2 (mitochondrial transcription termination factor 2)
- CCDC126 (coiled-coil domain containing 126)
- FILIP1L (filamin A interacting protein 1 like)
- BLOC1S4 (biogenesis of lysosomal organelles complex 1 subunit 4)
- THNSL1 (threonine synthase like 1)
- SLFN12L (schlafen family member 12 like)
- H1-2 (H1.2 linker histone, cluster member)
- CDKN1C (cyclin dependent kinase inhibitor 1C)
- MXD3 (MAX dimerization protein 3)
- RDH12 (retinol dehydrogenase 12)
- TCF7 (transcription factor 7)
- DEPP1 (DEPP autophagy regulator 1)
- B3GNT3 (UDP-GlcNAc:betaGal beta-1,3-N-acetylglucosaminyltransferase 3)
- GRIN3B (glutamate ionotropic receptor NMDA type subunit 3B)
- UACA (uveal autoantigen with coiled-coil domains and ankyrin repeats)
- MRPL9 (mitochondrial ribosomal protein L9)
- USP50 (ubiquitin specific peptidase 50)
- RBM12B (RNA binding motif protein 12B)
- TBX18 (T-box transcription factor 18)
- LSM7 (LSM7 homolog, U6 small nuclear RNA and mRNA degradation associated)
- NAP1L2 (nucleosome assembly protein 1 like 2)
- PTPRCAP (protein tyrosine phosphatase receptor type C associated protein)
- KCNMB1 (potassium calcium-activated channel subfamily M regulatory beta subunit 1)
- FAS (Fas cell surface death receptor)
- UBXN2B (UBX domain protein 2B)
- MRPL16 (mitochondrial ribosomal protein L16)
- EMP3 (epithelial membrane protein 3 (MAM blood group))
- FSCN2 (fascin actin-bundling protein 2, retinal)
- ARL15 (ARF like GTPase 15)
- GPX8 (glutathione peroxidase 8 (putative))
- INSRR (insulin receptor related receptor)
- IDO1 (indoleamine 2,3-dioxygenase 1)
- ZRANB3 (zinc finger RANBP2-type containing 3)
- GPX6 (glutathione peroxidase 6)
- CYSTM1 (cysteine rich transmembrane module containing 1)
- DRAM1 (DNA damage regulated autophagy modulator 1)
- CALHM5 (calcium homeostasis modulator family member 5)
- CLMP (CXADR like cell adhesion molecule)
- SLC6A13 (solute carrier family 6 member 13)
- SEMA3G (semaphorin 3G)
- LANCL3 (LanC like family member 3)
- CLEC2D (C-type lectin domain family 2 member D)
- DGKB (diacylglycerol kinase beta)
- CAVIN1 (caveolae associated protein 1)
- TRAM1L1 (translocation associated membrane protein 1 like 1)
- ABRACL (ABRA C-terminal like)
- COCH (cochlin)
- FZD6 (frizzled class receptor 6)
- MRC1 (mannose receptor C-type 1)
- NDUFAF2 (NADH:ubiquinone oxidoreductase complex assembly factor 2)
- TPD52L1 (TPD52 like 1)
- CNOT7 (CCR4-NOT transcription complex subunit 7)
- IFI27L1 (interferon alpha inducible protein 27 like 1)
- SCAMP3 (secretory carrier membrane protein 3)
- ARL6IP6 (ARF like GTPase 6 interacting protein 6)
- CRABP1 (cellular retinoic acid binding protein 1)
- GZMM (granzyme M)
- C4BPA (complement component 4 binding protein alpha)
- EFCAB10 (EF-hand calcium binding domain 10)
- PLD5 (phospholipase D family member 5)
- TMEM150B (transmembrane protein 150B)
- KCNS2 (potassium voltage-gated channel modifier subfamily S member 2)
- H1-3 (H1.3 linker histone, cluster member)
- QPCT (glutaminyl-peptide cyclotransferase)
- CDPF1 (cysteine rich DPF motif domain containing 1)
- DEF6 (DEF6 guanine nucleotide exchange factor)
- FKBP7 (FKBP prolyl isomerase 7)
- COA6 (cytochrome c oxidase assembly factor 6)
- GCC1 (GRIP and coiled-coil domain containing 1)
- LAMTOR3 (late endosomal/lysosomal adaptor, MAPK and MTOR activator 3)
- NDUFAF1 (NADH:ubiquinone oxidoreductase complex assembly factor 1)
- FBLN7 (fibulin 7)
- DRD1 (dopamine receptor D1)
- LRATD1 (LRAT domain containing 1)
- SLC25A47 (solute carrier family 25 member 47)
- MYCT1 (MYC target 1)
- RAB40B (RAB40B, member RAS oncogene family)
- EDAR (ectodysplasin A receptor)
- EIF4A2 (eukaryotic translation initiation factor 4A2)
- IFI27 (interferon alpha inducible protein 27)
- GEMIN6 (gem nuclear organelle associated protein 6)
- MAT2B (methionine adenosyltransferase 2 non-catalytic beta subunit)
- SLFN12 (schlafen family member 12)
- EGFEM1P (EGF like and EMI domain containing 1, pseudogene)
- MTERF1 (mitochondrial transcription termination factor 1)
- HMGN2 (high mobility group nucleosomal binding domain 2)
- GKN3P (gastrokine 3, pseudogene)
- MTHFS (methenyltetrahydrofolate synthetase)
- RAB40A (RAB40A, member RAS oncogene family)
- RAB40AL (RAB40A like)
- AKR1E2 (aldo-keto reductase family 1 member E2)
- COL4A3 (collagen type IV alpha 3 chain)
- MALL (mal, T cell differentiation protein like)
- OCLN (occludin)
- KRT9 (keratin 9)
- VAT1L (vesicle amine transport 1 like)
- FANCF (FA complementation group F)
- MCFD2 (multiple coagulation factor deficiency 2, ER cargo receptor complex subunit)
- CASP7 (caspase 7)

Study: PMID:30811995
